Organism: Rattus norvegicus
Source: Enrichr library DrugMatrix
Set type: genes differentially expressed in rat or human cells and tissues after a compound
Resource: https://ntp.niehs.nih.gov/drugmatrix/

Up-regulated or higher (354):
Abcb10, Abcf1, Abhd17c, Acadvl, Acss2, Acta2, Acy1, Acyp1, Adora3, Adsl, Akr1a1, Akr7a3, Alkbh3, Ammecr1l, Anapc11, Anapc5, Ankrd13c, Anxa1, Apoe, Arhgef12, Arl8b, Atad3a, Atg101, Atp13a1, Atp2b1,
Atp5f1a, Atp5f1c, Atp5f1d, Atp5mc3, Atp5mf, Atp6v0b, Atp6v1h, Atrnl1, Bex3, Bri3, Bsg, Btf3, Btg2, C1qa, C1qb, C7h8orf82, Calb1, Calml4, Cd74, Cdc50a, Cdkn1a, Chchd3, Chchd4, Chkb, Churc1,
Cib1, Cic, Cisd3, Cln6, Clta, Cmtr1, Commd8, Comtd1, Cope, Cops2, Cops4, Cops6, Cops9, Cotl1, Cox19, Crat, Ctsh, Ctsl, Cul3, Cxcl10, Cyp2e1, Ddi2, Ddit4l, Depp1, Diaph1,
Dis3l, Dnajc3, Dnajc9, Dnpep, Dohh, Dpm2, Dpp7, Dpys, Dus1l, Dync1li2, Dynll2, Eef2, Eif3g, Eif4a1, Eif5, Emc3, Eps8, Esd, Etf1, Etfb, Etnk1, Ezr, Fads1, Fahd2a, Fam107b,
Fam120a, Fam20c, Fbl, Fbxw5, Fcgr3a, Fibp, Fkbp5, Fuca1, Furin, Fxyd2, Gars1, Gbe1, Ggh, Glod5, Glrx3, Gpx3, Grhpr, Gsta2, Gstp1, Gstt3, Gucy1b2, Haao, Herpud1, Hexa, Hmgn1,
Hnrnpm, Hspa5, Hspa8, Ifrd1, Igfbp5, Immt, Ip6k1, Ipo7, Irf2bpl, Irf7, Isyna1, Itm2c, Itpa, Ivd, Jtb, Kat5, Kdelr1, Khdc4, Khk, Klc1, Klf6, Klf9, Pnp, Kmt5a, L3mbtl2,
Lage3, Lamp1, Lamtor2, Laptm4b, Ldhal1, Lgals3bp, Lman2l, LOC690109, Man2c1, Manf, Mbd3, Med1, Memo1, Mepce, Mgmt, Mgst1, Micos10, Mpnd, Mpp1, Mpst, Mrpl16, Mrpl27, Mrpl28, Mrpl30, Mrps23,
Mrps25, Mrps30, Mrps33, Mrps35, Mrps7, Msrb1, Mtarc2, Nat8f3, Naxd, Ncbp1, Ndufa5, Ndufb8, Ndufs7, Nek9, Nf1, Nfe2l2, Nfib, Nherf1, Ninj1, Nme2, Nomo1, Nr1h3, Ntmt1, Oas1k, Osgin1,
Pacc1, Pah, Park7, Pdcd2, Pdcd6ip, Pdrg1, Pecr, Per1, Pet100, Pex5, Pgcka1, Pitpnb, Plbd2, Plcg1, Plec, Pmpca, Pmvk, Pnpla2, Pnrc1, Pnrc2, Ppcs, Ppfia4, Ppp1ca, Ppp2cb, Prelid1,
Prodh2, Psat1, Psma4, Psmb10, Psmb4, Psmc2, Psmc4, Psmd12, Psmd3, Psmd4, Psmd5, Psph, Ptcd3, Purb, Pxmp4, Rab11fip5, Rab17, Rab24, Rab5if, Ran, Rbbp7, Rbis, Rbm8a, Rexo2, RGD1563521,
Rhcg, Rhoc, Rhog, Rin2, Rnf19a, Rnps1, Rpl21, Rpl23, Rpl29, Rpl32, Rps10, Rps11, Rps15, Rps17, Rps19, Rps20, Rps3a, Rps6, Rps8, Rpsa, Rrm1, Rrp1, Rsrc2, Rtcb, Rtl8a,
S100a16, Sae1, Samd9, Samm50, Sars1, Sat2, Sccpdh, Scnm1, Sdf2l1, Sdf4, Secisbp2l, Selenoh, Septin9, Serbp1, Slc19a1, Slc22a1, Slc22a12, Slc22a18, Slc35e3, Slc4a4, Slc6a8, Snrpb, Snw1, Snx5, Son,
Spcs3, Spp2, Sptlc1, Srsf5, St3gal6, Stard10, Stat3, Stmn1, Stt3b, Tagln2, Tatdn2, Tff3, Timm10, Timm13, Tm9sf1, Tmed10, Tmed9, Tmem176a, Tmem252, Tmem256, Tnfrsf12a, Tob2, Tollip, Tpcn1, Trak1,
Trap1, Trappc1, Trim28, Trir, Tsc22d1, Tsc22d4, Tsen34, Ttc1, Tubb4b, Txndc12, Uap1l1, Uba2, Ube2l6, Ubl3, Ugdh, UGT1A6, Uhrf2, Uqcc2, Uqcrc2, Uqcrh, Use1, Usp18, Vdac3, Wdr1, Wdr12,
Xylb, Yipf1, Ywhah, Zfp469

Down-regulated or lower (246):
Aadat, Abhd14b, Acaa1b, Acaa2, Acadm, Acd, Acox1, Adi1, Adtrp, Auh, Agxt2, Aifm1, Ak3, Aldh6a1, Amacr, Anp32e, Anpep, Apcs, Arf4, Arl6, Atp1b1, Atp1b3, Atp5mc2, Atp5pb, Atp5po,
Bcap31, Bckdhb, Bkgd, Btbd1, Bzw1, C17h6orf62-ps1, C1h9orf85, Calm2, Calm3, Camta2, Canx, Ccdc47, Ccni, Cd48, Cdc42, Cdk19, Cdo1, Cept1, Ces1c, Cggbp1, Cisd1, Cltc, Cltrn, Cmpk1, Cndp1,
Coa5, Col4a1, Col4a5, Comt, Copa, Cox5a, Cr1l, Crtap, Cstb, Cth, Ctsc, Cx3cl1, Cxxc5, Cyb5a, Cycs, Cyp51, Dao, Dcn, Dcxr, Ddx27, Dhtkd1, Dio1, Dlat, Dstn, Dusp7,
Dynll1, Echs1, Efr3a, Eif4g2, Emc6, Epcam, Ephx2, Fahd1, Fbln5, Fbp1, Fh, Fhl2, Fmo3, Fn3k, Folr1, G0s2, G6pc1, Galnt11, Gamt, Gatad1, Gatm, Gc, Gclc, Gclm, Gdi2,
Glmp, Glul, Glyatl2, Gnpnat1, Golga7, Hadhb, Hao2, Hibadh, Higd2a, Hipk1, Hmga2, Hnmt, Hoga1, Hpgd, Hsbp1, Hsd11b2, Hypk, Id3, Idh3g, Igfbp3, Igsf11, Ivns1abp, Jade1, Kansl2, Kiaa1191,
Klk1b3, Krt7, Lactb2, Lamp2, Lamtor1, Ldhb, LOC103690178, LOC302085, LOC685548, Lrp2, Lztr1, Maf, Maf1, Mal2, Manba, Mat2b, Mccc1, Mcee, Mecom, Mgat3, Mpc1, Mrpl15, Nap1l4, Ndufb11, Ndufb5,
Nedd4, Nid2, Nit2, Nlgn2, Nme1, Npm1, Nudt4, Os9, P4hb, Papss1, Pccb, Pck1, Pdcd7, Pfdn5, Pgrmc1, Plekhb2, Pllp, Popdc2, Ppp1cc, Ppp2ca, Ppp2r1b, Prdx1, Psma1, Pts, Pttg1ip,
Pyroxd2, Rab11a, Rbp1, Retsat, RGD1565889, Rheb, Rida, Rmnd5a, Rnf5, Rnh1, Rpl10, Rpl6, Rraga, RT1-Da, S100a1, Sdcbp, Sdhd, Selenbp1, Selenof, Selenop, Serp1, Sert1, Sfrp2, Slc22a2, Slc22a5,
Slc25a3, Slc25a30, Slc25a52, Slc27a2, Slc37a4, Slc3a1, Slc6a18, Slc7a7, Slc7a9, Slco1a1, Slco1a8, Smagp, Smim14, Smim7, Snx3, Snx6, Sod1, Sostdc1, Sparc, Sptbn1, Stradb, Svip, Tceal9, Thada, Thnsl2,
Timcc, Timm23, Timm8a1, Tjp1, Tmbim6, Tmed4, Tmem14c, Tmlhe, Tmt1a, Tnfsf13, Tpm4, Tpt1, Tram1, Trim32, Txn1, Txnip, Upb1, Vdac2, Ythdf3, Zfp36l2, Zwint

Set: Gentamicin-267 mg/kg in Corn Oil-Rat-Kidney-3d
